# MTPAP

Organism: Homo sapiens
Source: Harmonizome dataset CM4AI KOLF21J CRISPRi Gene Perturbation Atlas
Set type: gene perturbation
Association: gene-gene perturbation associations by differential expression of gene A following perturbation of gene B
Measurement: gene expression by RNA-seq

mitochondrial poly(A) polymerase. The protein encoded by this gene is a member of the DNA polymerase type-B-like family. This enzyme synthesizes the 3' poly(A) tail of mitochondrial transcripts and plays a role in replication-dependent histone mRNA degradation.[provided by RefSeq, Jan 2011] (NCBI Entrez Gene Database, 55149)

Increased expression (282):
VWA3A, EDN3, TCAP, COG5, WNT5A, C10orf67, EPPIN, ANGPTL6, SIM1, ACTA2, LIME1, MYCT1, PROX2, TAF9B, CCDC13, TDRD9, EGFLAM, PNLDC1, PKHD1L1, OR2AG2, CACNG2, IFI6, CCDC163, TTLL2, MYBPC1,
ECT2L, CIITA, TOMM20L, TBX15, PKD1L1, MYBPC3, SLC4A9, NR1H4, NPAP1, ADAMTS9, ZNF492, SLC26A7, TXNDC8, FGL2, MUC1, PRODH2, CD274, ADTRP, EPB42, PLK5, RPL3L, TMEM217, TNS4, RSPH4A, GLRA3,
MUC20, CAPS, PTGS1, SPHK1, ADAMTSL2, HAS1, NRROS, PERM1, GJB3, TKTL1, KCNJ4, TUBB8, AKR1C1, SSTR5, GPR22, LYNX1, PTGFR, CSNK2A3, LOC124900192, CCDC187, GK3, EOLA1, CCN3, SQOR, VGLL2,
MGAT4D, DNAAF1, FMO1, FMOD, APOBEC3H, SPATA46, CCDC190, THSD8, SPDYE8, FAM240C, SAXO4, H4C15, CTXND1, H4C12, SMIM31, TMEM272, GLYATL1B, UBE2L5, ASB9, CMKLR1, DYNLRB2, NHLRC4, SCRT1, NPNT, AMBP,
PCDHB12, RHOXF2, FAM3D, LTC4S, NDRG1, SIX6, TMEM212, TLR1, PDE1B, OR7D2, SDR16C5, CNTN6, LRRN4CL, ASIC3, OOSP1, ABHD15, ALG10B, S100B, CCR1, FAM186A, TMPRSS11A, BRDT, CARNS1, WFDC8, ABCA10,
KAZALD1, KRT222, MAGEB17, AQP4, C11orf91, TCIRG1, ACTR3C, GOLGA8M, LYL1, NLRP14, LCP2, TAT, MT1M, ODF4, CGB2, BTNL9, GNG8, DYDC1, OPRK1, SPTBN4, MR1, EBF3, FNDC9, TMEM132E, RSAD2,
PCDHGB5, LCNL1, PLA2G4D, CASS4, ERMN, TBPL2, NGB, CABP7, DAPK2, HCRT, KLK15, TRAM1L1, ANAPC2, SLA, CD22, MAFF, MEIG1, KLHL10, INSL6, SCIN, RIN1, ESPNL, BTBD19, PCDHAC2, DDI1,
LAMB4, PRDM1, RNF39, ZC2HC1B, LOXHD1, WNK4, CCDC166, EIF3CL, KLK11, CHP2, SAMD5, UTS2R, EPHA5, KCNK15, PTCRA, IDI2, KIF12, CTSO, PENK, VAV1, CDH17, SMIM17, VPS13A, ARRDC1, SLC43A2,
KCNA3, TEKT3, NUDT19, SYNM, NRXN3, CD300A, FLVCR2, MMP23B, CEBPB, CDH7, HCCS, IGSF23, SMN2, CSNK2B, CAPZB, CDK19, VASP, RORA, APOH, PRKRIP1, FAM76A, DENND6B, ATP6V1G1, ALOX12B, ARL9,
FLT3LG, SGSH, MYL11, NR2E3, KREMEN1, ZNF438, RILPL1, DDX59, SDF2, PSAT1, AMPD3, PARP6, ANAPC16, SFSWAP, KCNJ13, CD200R1, OMD, COA1, RAB2A, C5orf15, GID4, ADAMTSL4, PHLDA1, LZTS2, PAMR1,
FNDC3A, GNB5, RPS18, DHX37, RNF213, SMDT1, SLC39A1, TARS3, LENG9, LRPPRC, DLG2, ZFYVE28, RASL12, ERICH1, AGPS, YAP1, SYN2, PAFAH2, PIP5K1A, AOPEP, GZF1, ZNF644, MAIP1, LAYN, SLC7A11,
ATAT1, KLF12, FRMD4B, CORO1B, DDT, RNF180, RORB

Decreased expression (124):
- TSLIG3C (tRNA splicing ligase complex subunit 3C)
- TMEM102 (transmembrane protein 102)
- SULT1A1 (sulfotransferase family 1A member 1)
- RIT2 (Ras like without CAAX 2)
- TMEM144 (transmembrane protein 144)
- CPZ (carboxypeptidase Z)
- PDZK1 (PDZ domain containing 1)
- KCNJ12 (potassium inwardly rectifying channel subfamily J member 12)
- CTSK (cathepsin K)
- CFAP418 (cilia and flagella associated protein 418)
- PLEKHA2 (pleckstrin homology domain containing A2)
- TCL1B (TCL1 family AKT coactivator B)
- GAGE10 (G antigen 10)
- CNDP1 (carnosine dipeptidase 1)
- ASPN (asporin)
- TAL2 (TAL bHLH transcription factor 2)
- SOX30 (SRY-box transcription factor 30)
- ECE2 (endothelin converting enzyme 2)
- RAPSN (receptor associated protein of the synapse)
- MAPK8IP2 (mitogen-activated protein kinase 8 interacting protein 2)
- MEIOB (meiosis specific with OB-fold)
- NPIPA8 (nuclear pore complex interacting protein family member A8)
- CLCF1 (cardiotrophin like cytokine factor 1)
- METTL21A (methyltransferase 21A, HSPA lysine)
- CD101 (CD101 molecule)
- PDZD7 (PDZ domain containing 7)
- MAMDC4 (MAM domain containing 4)
- FPGT (fucose-1-phosphate guanylyltransferase)
- NR1I2 (nuclear receptor subfamily 1 group I member 2)
- TFAP2C (transcription factor AP-2 gamma)
- SDS (serine dehydratase)
- MPPED1 (metallophosphoesterase domain containing 1)
- VSIG10 (V-set and immunoglobulin domain containing 10)
- STPG2 (sperm tail PG-rich repeat containing 2)
- TMEM253 (transmembrane protein 253)
- ZNF597 (zinc finger protein 597)
- DCDC2B (doublecortin domain containing 2B)
- CD160 (CD160 molecule)
- SCN2A (sodium voltage-gated channel alpha subunit 2)
- PABPC4L (poly(A) binding protein cytoplasmic 4 like)
- NAPSA (napsin A aspartic peptidase)
- PAGE4 (PAGE family member 4)
- GJA4 (gap junction protein alpha 4)
- LMOD1 (leiomodin 1)
- RNF122 (ring finger protein 122)
- PILRA (paired immunoglobin like type 2 receptor alpha)
- ZC3HAV1L (ZC3HAV1 like)
- XG (Xg glycoprotein (Xg blood group))
- NTF3 (neurotrophin 3)
- GRK5 (G protein-coupled receptor kinase 5)
- ZNF410 (zinc finger protein 410)
- ETNK2 (ethanolamine kinase 2)
- BRAP (BRCA1 associated protein)
- CCDC136 (coiled-coil domain containing 136)
- MAP10 (microtubule associated protein 10)
- ALDH18A1 (aldehyde dehydrogenase 18 family member A1)
- PIGQ (phosphatidylinositol glycan anchor biosynthesis class Q)
- ST6GALNAC4 (ST6 N-acetylgalactosaminide alpha-2,6-sialyltransferase 4)
- DDX11 (DEAD/H-box helicase 11)
- KCNQ4 (potassium voltage-gated channel subfamily Q member 4)
- CEP97 (centrosomal protein 97)
- NMT2 (N-myristoyltransferase 2)
- SYVN1 (synoviolin 1)
- RANBP17 (RAN binding protein 17)
- LANCL1 (LanC like glutathione S-transferase 1)
- UNC13D (unc-13 homolog D)
- SLC10A4 (solute carrier family 10 member 4)
- SUSD5 (sushi domain containing 5)
- FANK1 (fibronectin type III and ankyrin repeat domains 1)
- DNAJA1 (DnaJ heat shock protein family (Hsp40) member A1)
- VIL1 (villin 1)
- ALG10 (ALG10 alpha-1,2-glucosyltransferase)
- HYKK (hydroxylysine kinase)
- HLA-DMA (major histocompatibility complex, class II, DM alpha)
- FCSK (fucose kinase)
- CYGB (cytoglobin)
- ST8SIA6 (ST8 alpha-N-acetyl-neuraminide alpha-2,8-sialyltransferase 6)
- ZNF507 (zinc finger protein 507)
- ICAM1 (intercellular adhesion molecule 1)
- CLDN23 (claudin 23)
- TULP1 (TUB like protein 1)
- INSYN2A (inhibitory synaptic factor 2A)
- IL17RA (interleukin 17 receptor A)
- RYK (receptor like tyrosine kinase)
- ZNF160 (zinc finger protein 160)
- OLFML2B (olfactomedin like 2B)
- CLPX (caseinolytic mitochondrial matrix peptidase chaperone subunit X)
- AP1G2 (adaptor related protein complex 1 subunit gamma 2)
- MAPRE3 (microtubule associated protein RP/EB family member 3)
- IL17RC (interleukin 17 receptor C)
- DSCAML1 (DS cell adhesion molecule like 1)
- FCHSD2 (FCH and double SH3 domains 2)
- KEL (Kell metallo-endopeptidase (Kell blood group))
- KCTD11 (potassium channel tetramerization domain containing 11)
- CNBD1 (cyclic nucleotide binding domain containing 1)
- SLC9B1 (solute carrier family 9 member B1)
- CPXM1 (carboxypeptidase X, M14 family member 1)
- RHOT2 (ras homolog family member T2)
- COL18A1 (collagen type XVIII alpha 1 chain)
- FRAS1 (Fraser extracellular matrix complex subunit 1)
- PTPMT1 (protein tyrosine phosphatase mitochondrial 1)
- NXPE3 (neurexophilin and PC-esterase domain family member 3)
- CDH4 (cadherin 4)
- MMP17 (matrix metallopeptidase 17)
- ELK3 (ETS transcription factor ELK3)
- PRKCQ (protein kinase C theta)
- ATP1A2 (ATPase Na+/K+ transporting subunit alpha 2)
- TMEM230 (transmembrane protein 230)
- FAHD1 (FAH domain containing oxaloacetate decarboxylase 1)
- RNF103 (ring finger protein 103)
- SRI (sorcin)
- RIC8B (RIC8 guanine nucleotide exchange factor B)
- BTBD2 (BTB domain containing 2)
- G2E3 (G2/M-phase specific E3 ubiquitin protein ligase)
- C18orf54 (chromosome 18 open reading frame 54)
- DMAC1 (distal membrane arm assembly component 1)
- EBNA1BP2 (EBNA1 binding protein 2)
- IGDCC4 (immunoglobulin superfamily DCC subclass member 4)
- KCNC3 (potassium voltage-gated channel subfamily C member 3)
- BPNT1 (3'(2'), 5'-bisphosphate nucleotidase 1)
- PPP1R8 (protein phosphatase 1 regulatory subunit 8)
- PCIF1 (phosphorylated CTD interacting factor 1)
- XIAP (X-linked inhibitor of apoptosis)
- PDE6D (phosphodiesterase 6D)
